hexestrol-6077
Homo sapiens, Harmonizome dataset CMAP Signatures of Differentially Expressed Genes for Small Molecules

Set type: small molecule perturbation
Association: gene-small molecule associations by differential expression of gene following small molecule perturbation
Measurement: gene expression by microarray

Increased expression (99):
ACSM3, ADM, AIPL1, ALK, ATF3, AVPR1B, BAZ2A, BCL6, BIRC3, CALCR, CAMKV, CATSPERZ, CCN3, CCNK, CCNP, CDH2, CEACAM21, COL10A1, CPN1, CRH, CRISP2, CSF1, CTNS, CXCR4, DDIT3,
DNAJC4, DOK1, DRD2, EFNB3, EGR1, EML3, FAM182B, FBXW10B, FCGBP, FLRT2, FOS, FRMD1, FUT6, GEM, GLB1L, GZMK, HPX, HSPA6, IGFBP3, IGHG1, INE1, INHBE, ITIH5, ITPR2, JUN,
KAZALD1, KIFC3, KIR2DL3, KLK7, KRT75, LIF, LUZP4, MAFF, MAP3K1, MAPK11, MUC3B, MXD1, NR4A2, NR5A2, NUP214, OR10C1, OTOR, PAPPA, PARVA, PDLIM5, PHLDA1, PHLDB1, POU3F4, PRODH2, PROX1,
PSG3, PTPRN2, RAI2, RELB, RUNX1, S100A9, SAFB, SERPINF1, SIRT4, SLC11A1, SLC15A1, SLC7A8, SNTA1, STAC, TBXA2R, TENT5C, TIMP3, TMEM204, TNFAIP3, TNIK, TRPM8, TTC38, ULBP1, VIL1

Decreased expression (99):
ALS2CL APBB3 ASB9 BAHCC1 BCAR3 BEX4 BMP4 C14orf93 C9orf40 CA5BP1 CAPN5 CASD1 CCDC85C CD82 CDKN2D CGREF1 CHKB CLCN5 COPZ2 CORO7 CRY2 DHX35 DNMT3A DUSP9 EGFL7
EHBP1L1 FAM30A FOXJ2 GADD45G GASK1B GHR GIT1 GPR27 GPRIN2 GSTCD HAMP HOXA4 IFI35 INO80D IRF2 KDM8 LAMB2 LMO2 LY6D MDM4 MSI1 MTCL1 MXRA7 NABP2 NECTIN3
NOL10 OGFRL1 PAIP2B PCDHGB5 PLCG2 PLEKHB1 POLL PP14571 PRRG1 PTK6 RAB23 RFNG RHPN1-AS1 RIN2 RPS6KA1 SETD1A SETD6 SIDT1 SIX1 SLC36A1 SLC68A1 SLC8B1 SNX16 SP1 SREBF1
STAG3L1 SUV39H2 TARP TBC1D17 TCHH TDRD1 TFAP4 TMC7 TMEM165 TMEM53 TRAPPC11 TRIM21 TRMT2A TRPC4AP TRPM4 VAX2 WBP2 WFDC2 WLS XK ZBED1 ZDHHC18 ZNF134 ZNF219
